Screen: Increased sensitivity to high oxygen in K-562, High oxygen 21.0 %
Species: Homo sapiens
Database: BioGRID ORCS
Description: Phenotypic readout: cell proliferation|gene knockouts show a decreased fitness in high oxygen conditions (21%) compared to low oxygen conditions (1%) after 15 days
Cells: K-562 (Chronic Myeloid Leukemia Cell Line)
Setup: Oxygen Exposure, 15 Days, High oxygen 21.0 %
Phenotype: cell proliferation
Library: Brunello (human) (CRISPRn, knockout, Cas9)
Format: Pool, negative selection
Genes scored: 20112
Analysis: MaGeCK
Hit criterion: Score.1 (p-Value) <= 0.0038175
Study: Jain IH (2020), PMID 32259488

Hits (213):
PEX5 PCYT2 STEAP3 GAPVD1 AP2A1 ADIPOR2 SUCLG1 LPCAT3 RNF24 PEX13 DGKZ PEDS1 ACSL4 FAR1 SLC5A3 KDM6A SPRING1 GDI2 PEDS1-UBE2V1 RAB35 PEX10 SREBF1 AMFR NOCT ADRM1
PEX7 SELENOI AGPS HNRNPD KMT2D HHEX SEC23B VPS18 SUPT20H PEX2 INTS6 IREB2 LPIN1 SEC31A IDH3A AHCYL1 ODC1 TADA1 VHL AP2B1 CALML4 RHOBTB3 AZIN1 DERL1 FAN1
RABIF MMADHC CERS2 SLC25A33 PSPH KCTD5 TIMM10B SLTM IDH3B TMEM41A MMP15 UBE2G2 MMD RAB5C SEC23IP LCOR SRSF6 PML CEPT1 NAIF1 PEX6 PEX19 MYZAP VPS45 RAB10
AP1G1 TAF5L CHD1 CHMP4B CHD2 WNT5B COG4 LARP6 CCDC32 PI4K2A RAB11A SMAD4 SLC25A3 GABRA5 MTR CTCF CD320 ZFAND6 MESD CGNL1 TAF6L LIN28B SNX13 MT1G CA12
CGGBP1 IST1 JMJD7-PLA2G4B SRSF4 BZW2 GET4 RPL41 NME6 TRAPPC10 PDE3B SMG8 ETFA HNRNPAB CNIH1 YBX1 CEMIP ACTB ATP2B3 TFRC STRAP PHF6 AMBP ZNF566 LRIG2 RRAGA
DUOX2 SLC6A3 H1-4 CXCL11 SIAH1 SKI NEB ZSCAN29 MMACHC EIF2AK4 ZC3H7A TRIM32 SNTB2 PARP6 UCHL3 WT1 CSNK2A2 CDH9 VPS33A ZFYVE19 MSL2 C6orf136 GNPAT ITSN2 CMPK1
OR51A7 CLCN3 ZC3H6 PCDHB14 OR51F2 CTRL CAND1 PRC1 TMEM164 SEC14L1 ADAM10 FBXL9P DENND1A SLC12A4 MASP2 MAGEL2 FAM228A RNF7 KDELR3 PRSS54 MOSPD1 VAMP7 CDCA4 SPEN ACO2
KLF13 MT1H MAGEA3 SUPT7L ISLR2 SLC25A36 UBR2 CHRNA7 MAN2C1 ZDHHC1 CT45A1 IRF2BP1 DCX MPV17 SGF29 USP50 NCKAP5 MID1 MEGF9 B3GNT9 CHSY1 HSD17B1 FASTKD3 MBD1 LIPC
CDH5 SCAMP5 LAPTM4A TMEM105 DCUN1D2 NRN1L PEX3 KRTAP19-8 ARID3B OR52I2 TRAPPC12 MINDY2 EIF3K
